Organism: Homo sapiens
Source: Enrichr library L1000 Kinase and GPCR Perturbations
Set type: genes differentially expressed after knockdown, knockout, mutation or overexpression of the named gene
Resource: https://clue.io/

Up-regulated or higher (300):
ABCF2, ABCG4, ACOT13, ADAMTS13, ADAMTS8, ADCY6, AFDN, AHCYL1, AIMP1, AKIRIN2-AS1, AMELX, ANKMY1, ANKS1B, APBA3, APOBEC3F, ARR3, ASIC3, ASMT, ATP2B3, AXIN1, AZGP1P1, BCAS2, BLZF1, BRD7P3, BRWD1,
BST2, BTBD18, C22orf46P, C5AR2, CABP2, CAPN10, CAPN2, CARMIL1, CCDC134, CCDC82, CCNL2, CDH7, CDKL2, CDKL5, CEP152, CEP68, CFAP410, CFAP70, CHRND, CHUK, CLN3, CPLX2, CPNE6, CREBBP, CREBZF,
CRYBG2, CRYGC, CUX2, CYB5R1, CYSLTR1, DCLK2, DGKE, DMPK, DNAAF1, DOCK9, DRD3, DTNB, ELOB, ELSPBP1, EPB41L1, ERC2-IT1, ESRRB, FAM215A, FAM224A, FAM66D, FAM86B1, FAM86C1P, FASTKD4, FBXL18, FBXO24,
FGD2, FGF8, FOXD2, FOXD3, GGTLC2, GJC2, GNAT1, GNB5, GOLGA1, GP6, GPX5, GRM7, GTF3C1, H1-1, H2BC11, H2BC14, H2BC3, H4C13, HABP4, HAND2, HARS1, HDGFL3, HEXA-AS1, HEYL, HINFP,
HLA-DOA, HMOX2, HOXA3, HTR1A, HTR4, IFNA10, IFNA6, IQCE, ITGA2B, ITSN1, JPH2, KCNA4, KCNC4, KCND1, KDM4D, KIAA1661, KNL1, KRT18, KRTAP5-8, L3MBTL1, LAMA1, LAMTOR5, LCMT1, LHX5, LILRB5,
LINC00837, LOC100128640, LOC646934, LRTM1, LY6G6E, MAL, MAN1A2, MAPK8IP2, MBTD1, MECP2, MED25, METTL25B, MGA, MIR600HG, MLLT10, MPIG6B, MTMR1, MTNR1B, MTOR, MYF6, MYH3, NAA60, NAGPA, NCDN, NECTIN1,
NEU2, NHERF4, NIN, NKX2-8, NPHP1, NPHS1, NR2C1, NRDE2, NT5M, NTN3, NUDT7, OPRD1, OPRK1, OR12D2, OR3A2, OR7C1, ORC4, PAK6, PAX1, PCDH11Y, PCDHA10, PCDHGC3, PDP1, PDPR, PEX11B,
PGP, PHAF1, PHLDA3, PHLDB1, PLEKHM2, POLDIP3, POLR1HASP, POU6F1, PPARD, PPP2CB, PPP2R2D, PPP2R5A, PPY, PRDM11, PRKAG2, PRKCG, PRM2, PROP1, PRR34, PRSS23, PSME2, PTPRS, PWAR5, QKI, RAB28,
RAB40AL, RAB6A, RALGAPA1, RAPSN, RASA3, RASAL2, RASGRF1, RBM5, RBMY2FP, RBP4, RC3H2, RDH8, RGS12, RGSL1, RHBDF1, RHBDL1, RHOT2, RMDN3, RNASEH2A, RNF40, RPL10, RPL13, RPS2P45, RRN3P1, RRP8,
RUNX2, S1PR2, SAFB, SCTR, SEC14L1, SEMA4F, SH2B1, SH2D3C, SIM1, SLC16A8, SLC25A28, SLC37A1, SLC4A5, SLC5A7, SLC66A3, SMARCA5, SMO, SORT1, SP2, SPN, SRCAP, STMN3, STRN3, TAF4, TAF6L,
TAF9B, TAFAZZIN, TAOK2, TAS2R7, TBCD, TBX2, THAP9, TIAM1, TIMP1, TMED7, TMEM80, TNFRSF21, TOP3A, TRAPPC11, TRIM46, TRIO, TRIT1, TRPC3, TRPV5, TTLL5, TUB, TUBA8, TUBGCP4, TXNL1, UBA1,
UFL1, ULBP1, UNC5C, USP2, USP53, VIM, VSX1, WAPL, WDR46, WEE1, XCR1, YIPF3, ZBTB7B, ZFHX2, ZFY, ZIC4, ZNF177, ZNF180, ZNF205-AS1, ZNF471, ZNF493, ZNF500, ZNF668, ZNF771, ZNF839

Down-regulated or lower (300):
CFAP46, GRK3, TMEM143, GCKR, KRT35, PDE1C, TAF1B, RPL7A, SYNCRIP, CDC42EP2, CDKL1, CLN6, DNAH2, TBL2, PEAK1, TCP11L1, HMGB1, NPY6RP, HR, SLCO1A2, CRYGA, UNC93A, KRT33B, ZNF444, PVT1,
CRYGB, KIF1C, DNAI2, TCP10L3, IL5RA, SLC33A1, ERBB2, C13ORF41, THAP1, ZFR, UBASH3A, C1QL1, LRRC23, RPS18, GRIP2, NUP88, TEX13A, LIMD1, HTR3B, RPS23, HAUS3, SLC15A1, CDK12, SLC25A30, LRP2BP,
CCKAR, CBR1, U2AF2, EDEM1, TRADD, STARD7, SIRT5, SLC35E2B, RPL30, HNF1A, RSRC1, H2AP, VRK3, RASSF9, ERAP1, HTR1D, LOC100287483, ZNF142, MYO10, PRKAA2, FLJ20712, ARHGAP1, DGKQ, GPR31, AGPAT3,
CA6, FAF2, GABARAPL3, RPL5, MATN1, BTBD7, ELOA2, HNRNPH2, PRB1, RPL9, CEP135, RPL41, LINC01587, PHEX, OSBP2, GJD2, DOHH, RPL19, KCNB1, THEM6, MYBPC3, TP53BP2, H2AX, RPGR, KCNJ9,
EIF5, DAPK2, SMG6, PSG11, CNPY4, TLL2, SACK1E, TMPRSS5, SLC5A5, ZNF446, ERCC3, MGC2889, PTBP1, PCDHA3, HOXA7, NDUFA9, TMCO1, ARSD, MYNN, TRMT9B, BAZ1B, DOK3, LRAT, GABRG3, AMDHD2,
LRP6, NPFF, CEMP1, BMP3, PPFIBP2, DBP, ZSCAN12, GPR19, TWF1, TTLL4, DNAJA3, SLC18A2, COL5A3, GORASP2, MOGAT2, TOE1, PMS2P4, ANXA2P1, GRIK1, ATG13, MCPH1, TERF2IP, SPEF1, ERC2, RPS3A,
IER3, QSER1, DTX2, HNRNPM, CYP2U1, ANXA2, AKAP6, TBR1, CACNG1, CORT, LINC00652, KIAA1654, IK, PREX2, GSS, TEX13B, HTR1E, RPL17, COA7, UGGT2, FKBP1A, MZF1, MTERF1, STX2, INPP5K,
FAM90A1, FGF18, KRT37, RPL7, KCNE1, NR1I2, TUBA1B, TTC12, SLC13A4, HNF4A, LPCAT4, ICE1, IFT56, ZNF3, CADM3, CCL27, ACSBG1, RAC1, TRIP13, OR10C1, SSX2IP, MMP24, ACRV1, BARX2, NPPC,
CYP2A7P1, RARB, ASIC1, EPO, GEMIN8, F2RL3, CDADC1, ASIC4, FUT7, KLHL20, OXT, RPLP0, GEMIN4, RFPL1S, PNP, UGT2B15, OR3A1, STMN1, GNAO1, CADPS, HNMT, CRLF2, CCDC57, DRC3, ABCC9,
MPHOSPH10, TTC21B, TRAF6, SNU13, TRIM48, HOXD10, RPL12, CRYBA2, TAPT1, SRSF10, RAI14, RPN1, EVI2A, RPS6, OSBP, NOP14-AS1, TPT1, RPS6KA4, RPS4X, PLEKHA5, PYCR3, STIL, RPL32, CATSPERB, MAIP1,
TIMM8A, IKBKE, AZI2, OR3A3, ZSCAN5A, RAB3IL1, SLC19A4P, SCN10A, ZNF207, OR5I1, NBN, CARD14, ATP5F1A, ELP6, LONRF3, IGHA1, IL1RAPL2, CLEC1A, PART1, ADAM5, PAK4, C10orf95, C9ORF38, H4C4, CPN2,
MEF2A, DNAH9, TAF7, DHFR, DRP2, EVI5, RFC4, CRCP, RNF139, RPL13P5, KRTAP1-1, ELK4, EXTL1, GDF11, GHR, RAB27A, GCNT4, KLHL18, ZNF14, CEBPG, CHML, PCYT1B, SHB, NUP54, WBP11

Gene list: IKBKE knockdown 96h HCC515
